Imiquimod (maleate)_MIA PaCa-2
Homo sapiens, Harmonizome dataset Tahoe Therapeutics Tahoe 100M Perturbation Atlas

Imiquimod (maleate) perturbation in MIA PaCa-2 cell line (Tahoe Therapeutics)

Set type: drug perturbation
Association: gene-drug perturbation associations by differential expression of gene following drug perturbation
Measurement: gene expression by RNA-seq

Increased expression (100):
ERRFI1, DST, NPM1, CAPRIN2, FNIP1, EFNA5, FMNL2, HSP90AB1, GBE1, ENO2, RPL3, MLLT10, ZNF292, TXNIP, KCNMA1, TPM3, HSPA9, IL1RAPL1, PRELID2, RNF145, TSC22D1, PIAS2, TOP2A, TAF15, DSCAM,
BNIP3L, SDK1, ZCCHC7, CDK19, MBNL2, YWHAG, SETD5, GLS2, P4HA1, RPL21, HELZ, COPA, MEF2A, ATXN2, MSN, PDIA6, COG5, FNDC3B, LPP, CAMTA1, ITCH, ESYT2, RASAL2, UBC, PHC3,
APLP2, BRD2, TRA2A, EXOC4, RPL4, ZFC3H1, RAD51B, ADAM17, PPP1R15A, GOLGA4, DOCK11, ANKRD36, DENR, HDGF, ERC1, SET, AKAP10, ZNF451, FAM168A, SRSF11, PTK2, OGA, CRIM1, PNISR, PUM2,
NBAS, RRM2, DDIT4, UBA6, TANC2, HNRNPA1, TRIO, EEF1A1, PDK3, OGT, UBR2, SBF2, ARHGAP12, SRPK2, GNPDA1, EIF4A1, HNRNPC, PDIA4, OSBPL8, ZNF148, TNS3, DYRK1A, PACS1, PGM3, FAF1

Decreased expression (100):
VIM GAPDH TM4SF1 MT2A SCD TXNRD1 TMSB10 LOC112694756 RPL35A HSPA5 CD44 ACTG1 TP63 PSD3 HLA-B TMSB4X RIGI FTH1 RAI1 KLF6 SMURF2 WARS1 ASAP1 EEF2 EGR1
BIRC3 CANX STAT1 PTMA SERPINE1 WWTR1 SEMA3A PHLDB2 HMGA1 KPNB1 NT5E SERPINB9 SRGN AHNAK RGS4 SLC38A2 MT1E SLC20A1 SPRY4 TPT1 OSMR PARP14 RPS24 PTPN12 BZW1
JUN ARHGAP5 EMP1 GCLM CAVIN1 VDAC1 ZBTB38 ARF1 LDHA CAPN2 IFIT3 IFNGR2 SDCCAG8 TFPI KHDRBS1 PYGB KDM3A ERO1A RPL38 RPLP1 NPAS2 MAP1LC3B RPL23 PHLDA1 ZMYND8
SLC38A1 GNAS GPAT3 NAMPT CXCL8 TNFRSF10D AFF4 DDX5 RPL26 MT1X HSPD1 IFIH1 IMMP2L EZR PLSCR1 IGF2BP2 PODXL RNF213 FERMT1 PARP4 PYGL FBXO11 TMEM41B DNTTIP1 HDLBP
